Set: SR-95639A-6632
Species: Homo sapiens
Database: Harmonizome dataset CMAP Signatures of Differentially Expressed Genes for Small Molecules
Set type: small molecule perturbation
Association: gene-small molecule associations by differential expression of gene following small molecule perturbation
Measurement: gene expression by microarray

Increased expression (99):
- APBB2 (amyloid beta precursor protein binding family B member 2)
- ARID5A (AT-rich interaction domain 5A)
- BCL11B (BCL11 transcription factor B)
- BLZF1 (basic leucine zipper nuclear factor 1)
- BORCS6 (BLOC-1 related complex subunit 6)
- BTN3A2 (butyrophilin subfamily 3 member A2)
- C1orf54 (chromosome 1 open reading frame 54)
- CBLIF (cobalamin binding intrinsic factor)
- CERS4 (ceramide synthase 4)
- CHST5 (carbohydrate sulfotransferase 5)
- CLEC11A (C-type lectin domain containing 11A)
- COL4A6 (collagen type IV alpha 6 chain)
- CORO1A (coronin 1A)
- CPNE7 (copine 7)
- CRLF1 (cytokine receptor like factor 1)
- CSF1R (colony stimulating factor 1 receptor)
- DNASE1L3 (deoxyribonuclease 1L3)
- DRD2 (dopamine receptor D2)
- ELOVL5 (ELOVL fatty acid elongase 5)
- FCGR2C (Fc gamma receptor IIc (gene/pseudogene))
- FGF18 (fibroblast growth factor 18)
- FNDC11 (fibronectin type III domain containing 11)
- FUS (FUS DNA/RNA binding protein)
- FUT6 (fucosyltransferase 6)
- GK (glycerol kinase)
- GLB1L (galactosidase beta 1 like)
- GLRA3 (glycine receptor alpha 3)
- GNG7 (G protein subunit gamma 7)
- HAP1 (huntingtin associated protein 1)
- HBE1 (hemoglobin subunit epsilon 1)
- HFE (homeostatic iron regulator)
- HGF (hepatocyte growth factor)
- HIPK3 (homeodomain interacting protein kinase 3)
- HLA-DPA1 (major histocompatibility complex, class II, DP alpha 1)
- HOXA1 (homeobox A1)
- HSF1 (heat shock transcription factor 1)
- IGHA1 (immunoglobulin heavy constant alpha 1)
- IGKV3-20 (immunoglobulin kappa variable 3-20)
- IRAG2 (inositol 1,4,5-triphosphate receptor associated 2)
- KCNJ15 (potassium inwardly rectifying channel subfamily J member 15)
- KCNS1 (potassium voltage-gated channel modifier subfamily S member 1)
- KL (klotho)
- LCP2 (lymphocyte cytosolic protein 2)
- LILRB3 (leukocyte immunoglobulin like receptor B3)
- LOC157562
- MCF2L (MCF.2 cell line derived transforming sequence like)
- MDM2 (MDM2 proto-oncogene)
- MEFV (MEFV innate immunity regulator, pyrin)
- MEOX2 (mesenchyme homeobox 2)
- MERTK (MER proto-oncogene, tyrosine kinase)
- MINDY1 (MINDY lysine 48 deubiquitinase 1)
- MPPE1 (metallophosphoesterase 1)
- MRTFA (myocardin related transcription factor A)
- MVD (mevalonate diphosphate decarboxylase)
- MYL11 (myosin light chain 11)
- NEK3 (NIMA related kinase 3)
- NTNG1 (netrin G1)
- ODAM (odontogenic, ameloblast associated)
- PAPPA2 (pappalysin 2)
- PDCD6 (programmed cell death 6)
- PHF20 (PHD finger protein 20)
- PHLDB1 (pleckstrin homology like domain family B member 1)
- PIDD1 (p53-induced death domain protein 1)
- PLA2G1B (phospholipase A2 group IB)
- PLAAT2 (phospholipase A and acyltransferase 2)
- PMS2P4 (PMS1 homolog 2, mismatch repair system component pseudogene 4)
- PON1 (paraoxonase 1)
- PPP1R2C (PPP1R2 family member C)
- PRKAR1B (protein kinase cAMP-dependent type I regulatory subunit beta)
- PRKG1 (protein kinase cGMP-dependent 1)
- PSD4 (pleckstrin and Sec7 domain containing 4)
- PTGER1 (prostaglandin E receptor 1)
- RARRES2 (retinoic acid receptor responder 2)
- RASGRP2 (RAS guanyl releasing protein 2)
- RDH5 (retinol dehydrogenase 5)
- RND2 (Rho family GTPase 2)
- RNF43 (ring finger protein 43)
- RNGTT (RNA guanylyltransferase and 5'-phosphatase)
- RPL10L (ribosomal protein L10 like)
- RPL35A (ribosomal protein L35a)
- SEMA4F (ssemaphorin 4F)
- SKIL (SKI like proto-oncogene)
- SLC2A1 (solute carrier family 2 member 1)
- SNTB1 (syntrophin beta 1)
- SOS2 (SOS Ras/Rho guanine nucleotide exchange factor 2)
- SPANXC (SPANX family member C)
- SPSB3 (splA/ryanodine receptor domain and SOCS box containing 3)
- SULT1E1 (sulfotransferase family 1E member 1)
- TAPBPL (TAP binding protein like)
- TFDP3 (transcription factor Dp family member 3)
- THOC5 (THO complex subunit 5)
- TLR5 (toll like receptor 5)
- TRAF2 (TNF receptor associated factor 2)
- TRIM3 (tripartite motif containing 3)
- VCAN (versican)
- XRCC6 (X-ray repair cross complementing 6)
- ZBTB17 (zinc finger and BTB domain containing 17)
- ZC3H7B (zinc finger CCCH-type containing 7B)
- ZNF81 (zinc finger protein 81)

Decreased expression (100):
- MGC12488
- MYH15 (myosin heavy chain 15)
- WDR46 (WD repeat domain 46)
- POLL (DNA polymerase lambda)
- CPPED1 (calcineurin like phosphoesterase domain containing 1)
- ZNF214 (zinc finger protein 214)
- CTC1 (CST telomere replication complex component 1)
- ANKRD40 (ankyrin repeat domain 40)
- KLF7 (KLF transcription factor 7)
- ZNF529 (zinc finger protein 529)
- GPRIN2 (G protein regulated inducer of neurite outgrowth 2)
- PRICKLE3 (prickle planar cell polarity protein 3)
- RAB3A (RAB3A, member RAS oncogene family)
- PHKG2 (phosphorylase kinase catalytic subunit gamma 2)
- PTDSS2 (phosphatidylserine synthase 2)
- TMSB15A (thymosin beta 15A)
- PSKH1 (protein serine kinase H1)
- MRM1 (mitochondrial rRNA methyltransferase 1)
- ZNF711 (ZFX family zinc finger ZNF711)
- CNGB3 (cyclic nucleotide gated channel subunit beta 3)
- SHROOM2 (shroom family member 2)
- TMEM212 (transmembrane protein 212)
- AFAP1 (actin filament associated protein 1)
- ECM1 (extracellular matrix protein 1)
- ENTPD7 (ectonucleoside triphosphate diphosphohydrolase 7)
- BATF3 (basic leucine zipper ATF-like transcription factor 3)
- AMT (aminomethyltransferase)
- ZW10 (zw10 kinetochore protein)
- INO80D (INO80 complex subunit D)
- MAGEA3 (MAGE family member A3)
- ERN2 (endoplasmic reticulum to nucleus signaling 2)
- PDE6B (phosphodiesterase 6B)
- ZNF230 (zinc finger protein 230)
- IL2 (interleukin 2)
- AGO4 (argonaute RISC component 4)
- CUZD1 (CUB and zona pellucida like domains 1)
- DEPTOR (DEP domain containing MTOR interacting protein)
- PCYT2 (phosphate cytidylyltransferase 2, ethanolamine)
- SIRT6 (sirtuin 6)
- SH2B1 (SH2B adaptor protein 1)
- MAGEH1 (MAGE family member H1)
- TINAGL1 (tubulointerstitial nephritis antigen like 1)
- CST1 (cystatin SN)
- WDR62 (WD repeat domain 62)
- ZNF286A (zinc finger protein 286A)
- ARMCX2 (armadillo repeat containing X-linked 2)
- RASSF1 (Ras association domain family member 1)
- CENPT (centromere protein T)
- CMKLR2 (chemerin chemokine-like receptor 2)
- SPRYD7 (SPRY domain containing 7)
- ACADSB (acyl-CoA dehydrogenase short/branched chain)
- RPRM (reprimo, TP53 dependent G2 arrest mediator homolog)
- EDIL3 (EGF like and discoidin domains 3)
- EYA4 (EYA transcriptional coactivator and phosphatase 4)
- PRKX (protein kinase cAMP-dependent X-linked catalytic subunit)
- SUPT5H (SPT5 homolog, DSIF elongation factor subunit)
- CLEC2B (C-type lectin domain family 2 member B)
- COL21A1 (collagen type XXI alpha 1 chain)
- SIX3 (SIX homeobox 3)
- CAMTA2 (calmodulin binding transcription activator 2)
- ZNF165 (zinc finger protein 165)
- TTN (titin)
- ERCC4 (ERCC excision repair 4, endonuclease catalytic subunit)
- OLFML2B (olfactomedin like 2B)
- RTL10 (retrotransposon Gag like 10)
- MRNIP (MRN complex interacting protein)
- LYL1 (LYL1 basic helix-loop-helix family member)
- STAG3 (STAG3 cohesin complex component)
- CAMKMT (calmodulin-lysine N-methyltransferase)
- DNAAF11 (dynein axonemal assembly factor 11)
- OR7E47P (olfactory receptor family 7 subfamily E member 47 pseudogene)
- SLC46A3 (solute carrier family 46 member 3)
- LAX1 (lymphocyte transmembrane adaptor 1)
- CPAP (centrosome assembly and centriole elongation protein)
- TAOK1 (TAO kinase 1)
- ZNHIT2 (zinc finger HIT-type containing 2)
- PGGT1B (protein geranylgeranyltransferase type I subunit beta)
- SLC3A1 (solute carrier family 3 member 1)
- WDR4 (WDR4 tRNA N7-guanosine methyltransferase non-catalytic subunit)
- NCS1 (neuronal calcium sensor 1)
- AXIN1 (axin 1)
- SULT1B1 (sulfotransferase family 1B member 1)
- CYP26B1 (cytochrome P450 family 26 subfamily B member 1)
- SH3TC2 (SH3 domain and tetratricopeptide repeats 2)
- MDFI (MyoD family inhibitor)
- WDR25 (WD repeat domain 25)
- IQSEC2 (IQ motif and Sec7 domain ArfGEF 2)
- FSTL3 (follistatin like 3)
- ERMAP (erythroblast membrane associated protein (Scianna blood group))
- AFF4 (ALF transcription elongation factor 4)
- ZNF268 (zinc finger protein 268)
- KRT4 (keratin 4)
- CBX4 (chromobox 4)
- MCC (MCC regulator of Wnt signaling pathway)
- PMPCA (peptidase, mitochondrial processing subunit alpha)
- NABP1 (nucleic acid binding protein 1)
- ST3GAL5 (ST3 beta-galactoside alpha-2,3-sialyltransferase 5)
- FGF23 (fibroblast growth factor 23)
- RIBC2 (RIB43A domain with coiled-coils 2)
- MICALL2 (MICAL like 2)
